Gene list: FNBP1L
Species: Homo sapiens
Database: Harmonizome dataset CM4AI KOLF21J CRISPRi Gene Perturbation Atlas
Description: formin binding protein 1-like. The protein encoded by this gene binds to both CDC42 and N-WASP. This protein promotes CDC42-induced actin polymerization by activating the N-WASP-WIP complex and, therefore, is involved in a pathway that links cell surface signals to the actin cytoskeleton. Alternative splicing results in multiple transcript variants encoding different isoforms. [provided by RefSeq, Jul 2008] (NCBI Entrez Gene Database, 54874)
Set type: gene perturbation
Association: gene-gene perturbation associations by differential expression of gene A following perturbation of gene B
Measurement: gene expression by RNA-seq

Increased expression (192):
HYPK, PCDHB6, ZFP57, DUXB, ADGRE1, ADGRE3, CTRL, FAM167B, NPAP1, LAPTM5, HRH1, TMEM212, TPBGL, SRL, NTRK2, P2RY8, DDX47, TUBA3D, HORMAD2, APLN, CXorf65, CRYGN, TREML1, MUC20, KCNE2,
RGPD3, PTGER1, POSTN, AVPR2, BIRC3, ADGB, KCNRG, C19orf67, TLX2, PRL, LMO2, GJB2, SH2D6, ITK, CCR6, SCN10A, ZMYM4, MUSTN1, PDF, TAF9B, HTRA4, LTB4R2, ARC, NFIX, PNMA8B,
GMCL2, CBLIF, CABCOCO1, VXN, FREY1, GSTT4, SEPTIN12, CFAP90, TMPRSS3, ADRB1, C15orf62, CD79A, CXCL16, OR2A12, DRC5, PDE1B, ESR1, KLRF1, SLC12A3, GLIPR1L2, VCX3B, SAMD11, NPIPB8, LGSN, BEST3,
DLK1, RNF183, SDR16C5, SPMIP3, PHOX2A, KRT5, CCL25, NIM1K, TUBA8, OR56A4, CYSLTR1, RNASE11, CAMK2B, FOSB, RGR, CLCNKA, LRRC38, PRAP1, MMP3, PSORS1C1, NUTM2B, PLGLB1, CARD9, CD52, CPA5,
AGER, SPHKAP, NTN5, DLX3, NYX, KCNA1, LAMB4, DMRTB1, RBM24, SLC17A8, TRIM50, C22orf42, RGCC, KLK11, COL6A5, RELN, PRR35, IL9R, PTPN7, B3GNT9, TMEM88, NLRP6, C5orf46, TPPP, ICAM4,
DCST1, PSD2, FGF6, HMX1, SPOCK2, TAS2R19, ZAP70, CYP26A1, B3GNT3, LANCL3, GPRC5A, KCTD4, TMPRSS12, AGBL4, PADI6, TTC36, TEX35, TEX38, SHISA5, DDX43, ABCA12, MYL11, MINAR1, B3GALNT1, TMEM233,
ARSI, RP9, RBM22, ZNF90, VMAC, ZFYVE28, MSANTD7, EML4, CCT4, BRSK1, KCNA6, LOC124902694, KCNG2, OR1F1, NME8, STX16, ELOVL5, WDR59, WDR25, KLC2, SPEF2, MISP, TPBG, PHKA1, PRR14L,
UBE2U, DLGAP2, MRPL40, ACYP1, ZBTB20, FAM169A, SLC49A4, KCNIP4, THBS2, RNH1, SRCAP, PCDH11X, KIAA0319L, VASH1, EDA, FOXO3, NACAD

Decreased expression (113):
LRRC55, MEIS1, PNCK, ADPRHL1, ITIH4, TAS2R30, IL12A, DNAI1, C17orf107, LTBP2, EDAR, SP100, TMEM176B, BTK, PCDHB4, ACAN, CCDC62, RASSF10, PLK5, TMC8, LOC124900192, PKHD1L1, PCDHGA7, ALS2CL, ABCC11,
PLPP4, CFAP126, ALKAL1, NAT2, CCDC194, RSPH10B, TRHR, HPX, NHLRC4, PXDC1, CNTN5, PTGDS, ZNF17, ZNF501, STPG4, PIAS3, MRPS11, DOK3, TRAF2, LSM14B, RBMX2, GPC5, PTPRO, GLS2, CSTB,
MRPS24, COX6B1, MBOAT1, PRRG2, HAUS7, TJP1, GAL3ST3, ZCCHC14, TAB3, DVL1, SPATS2L, DZIP3, SYNRG, TFPI, FBXO48, SNAP25, SV2B, CNTN3, USB1, FAM110D, TMEM175, TNFAIP8, COPS5, ACKR4, TAGLN,
SERF1A, SULT1C4, SNF8, FGFR3, FOXI3, CXADR, ZXDB, RAG1, ADRM1, POLR2H, CFAP418, RADIL, TNFSF13B, NKD2, H2AJ, TBKBP1, H2BC8, KANSL3, MISO1, SLC68A1, DGKI, FAM162A, COX20, COPG1, STRADA,
ACTB, TMCO4, LGI2, JADE1, CKAP2, PCNX3, OTUB1, PARD3, DYNC2I2, MAP3K3, MCEE, ANTKMT, GPR3
